Organism: Homo sapiens
Source: Harmonizome dataset NIBR DRUG-seq U2OS MoA Box Gene Expression Profiles
Set type: drug perturbation
Association: gene-drug perturbation associations by differential expression of gene following drug perturbation
Measurement: gene expression by RNA-seq

Increased expression (5):
- UBA52 (ubiquitin A-52 residue ribosomal protein fusion product 1)
- RPS23 (ribosomal protein S23)
- RPS12 (ribosomal protein S12)
- RPS17 (ribosomal protein S17)
- ROMO1 (reactive oxygen species modulator 1)

Decreased expression (5):
BAG2, MYL6, ETF1, PNPLA2, FLYWCH1

Gene list: AD-72-OW33_0.01uM
Dose=0.01uM, 2-[2-[[3-[(3~{S})-3-azanyl-2,3-dihydro-1-benzofuran-5-yl]-5-(2-cyanopropan-2-yl)phenyl]methoxy]phenyl]ethanoic acid (Novartis, 146673503)
Link: https://pubchem.ncbi.nlm.nih.gov/compound/146673503
